LJP009 MCF7 24H-JNK-IN-5A-10
Homo sapiens, Enrichr library LINCS L1000 Chem Pert

Set type: genes differentially expressed after treatment with a drug or compound
Resource: https://clue.io/

Up-regulated or higher (109):
ACAP1, ALDH1A3, AMFR, ANGPT1, ANXA1, ARAP2, AURKA, AZGP1, CAPN2, CAV1, CAV2, CCL5, CCN1, CCN2, CD8A, CDC20, CENPE, CERS6, CFD, COCH, COTL1, CRIM1, CSRP1, CST7, DENND5A,
DKK1, DUSP1, DUSP3, ELANE, EPB41L3, F12, F13A1, F2RL1, FILIP1L, FOSL1, FSCN1, FSTL1, GLIPR1, GPR171, GZMB, H2BC21, HACD1, HMGCS1, HOMER3, HOPX, IGF2BP3, IGFBP7, IGHM, IGKV1-5, IL32,
IL7R, INHBB, JPT1, KDM4B, KIF20A, KRT17, LCN2, LGALS4, MAGEA3, MAGEA6, MAP3K5, MBNL2, MICAL1, MT1E, MT1F, MT1G, MT1H, MT1HL1, MT1X, MT2A, MTA1, MYB, NACC2, NARF, NMU,
NNMT, NTS, PHLDA2, PLA2G2A, PLK2, PPP1R13B, PRKAR2B, PRKCB, PRR7, RABEP2, RHOB, RND3, S100A10, S100A2, S100A7, SERPINB1, SERPING1, SFN, SLC7A11, SMAD3, SSX1, TARP, TAX1BP3, TCF3, TCL1A,
TDO2, TPM1, TRAC, TRD, TUBB2A, UBE2S, UPF3A, WSB2, ZNF91

Down-regulated or lower (85):
- EAPP (E2F associated phosphoprotein)
- PCBP2 (poly(rC) binding protein 2)
- TOP2A (DNA topoisomerase II alpha)
- WFDC2 (WAP four-disulfide core domain 2)
- TSPAN6 (tetraspanin 6)
- LRIG1 (leucine rich repeats and immunoglobulin like domains 1)
- CGRRF1 (cell growth regulator with ring finger domain 1)
- SLC24A3 (solute carrier family 24 member 3)
- CYP1B1 (cytochrome P450 family 1 subfamily B member 1)
- AKR1C3 (aldo-keto reductase family 1 member C3)
- MGP (matrix Gla protein)
- SERPINA1 (serpin family A member 1)
- DEPTOR (DEP domain containing MTOR interacting protein)
- RNF128 (ring finger protein 128)
- TMED10 (transmembrane p24 trafficking protein 10)
- DTL (denticleless E3 ubiquitin protein ligase adapter)
- SELENOT (selenoprotein T)
- UBE2C (ubiquitin conjugating enzyme E2 C)
- CDCA4 (cell division cycle associated 4)
- CADM1 (cell adhesion molecule 1)
- RYBP (RING1 and YY1 binding protein)
- DUSP2 (dual specificity phosphatase 2)
- COPS7A (COP9 signalosome subunit 7A)
- UBE2A (ubiquitin conjugating enzyme E2 A)
- RNASE4 (ribonuclease A family member 4)
- GATA3 (GATA binding protein 3)
- PCNA (proliferating cell nuclear antigen)
- BTG3 (BTG anti-proliferation factor 3)
- ASPN (asporin)
- DPT (dermatopontin)
- PDGFRL (platelet derived growth factor receptor like)
- TPD52L1 (TPD52 like 1)
- CDK1 (cyclin dependent kinase 1)
- RRM2 (ribonucleotide reductase regulatory subunit M2)
- CCNF (cyclin F)
- TMEM243 (transmembrane protein 243)
- KRAS (KRas proto-oncogene, GTPase)
- KRT19 (keratin 19)
- TIMM9 (translocase of inner mitochondrial membrane 9)
- NET1 (neuroepithelial cell transforming 1)
- HILPDA (hypoxia inducible lipid droplet associated)
- GPNMB (glycoprotein nmb)
- G3BP1 (G3BP stress granule assembly factor 1)
- DDX17 (DEAD-box helicase 17)
- YME1L1 (YME1 like 1 ATPase)
- ESR1 (estrogen receptor 1)
- MREG (melanoregulin)
- RSL1D1 (ribosomal L1 domain containing 1)
- IFIT1 (interferon induced protein with tetratricopeptide repeats 1)
- RETREG1 (reticulophagy regulator 1)
- PCLAF (PCNA clamp associated factor)
- SLC5A3 (solute carrier family 5 member 3)
- ARMCX2 (armadillo repeat containing X-linked 2)
- IGFBP5 (insulin like growth factor binding protein 5)
- CCNE2 (cyclin E2)
- SCUBE2 (signal peptide, CUB domain and EGF like domain containing 2)
- IFITM1 (interferon induced transmembrane protein 1)
- DNAJB9 (DnaJ heat shock protein family (Hsp40) member B9)
- GLS (glutaminase)
- UCP2 (uncoupling protein 2)
- QPCT (glutaminyl-peptide cyclotransferase)
- CPB1 (carboxypeptidase B1)
- FEN1 (flap structure-specific endonuclease 1)
- SCGB2A1 (secretoglobin family 2A member 1)
- CAPN1 (calpain 1)
- NUSAP1 (nucleolar and spindle associated protein 1)
- GNPDA1 (glucosamine-6-phosphate deaminase 1)
- MAFB (MAF bZIP transcription factor B)
- SRSF7 (serine and arginine rich splicing factor 7)
- SMAD1 (SMAD family member 1)
- IFI44L (interferon induced protein 44 like)
- PACSIN3 (protein kinase C and casein kinase substrate in neurons 3)
- PLAT (plasminogen activator, tissue type)
- STAG2 (STAG2 cohesin complex component)
- LGALS3BP (galectin 3 binding protein)
- NRIP1 (nuclear receptor interacting protein 1)
- PIK3R1 (phosphoinositide-3-kinase regulatory subunit 1)
- EED (embryonic ectoderm development)
- HSD17B12 (hydroxysteroid 17-beta dehydrogenase 12)
- NREP (neuronal regeneration related protein)
- HADH (hydroxyacyl-CoA dehydrogenase)
- HES1 (hes family bHLH transcription factor 1)
- GINS1 (GINS complex subunit 1)
- CTSK (cathepsin K)
- FIS1 (fission, mitochondrial 1)
